# LJP006 MDAMB231 24H-PI-103-0.37

Organism: Homo sapiens
Source: Enrichr library LINCS L1000 Chem Pert
Set type: genes differentially expressed after treatment with a drug or compound
Resource: https://clue.io/

Up-regulated or higher (45):
ABCC3, ARHGEF40, BEX1, BPHL, CCN2, CHAC1, COL4A2, CTSA, DKK3, EFNA1, EMP1, EPAS1, ETFB, F2R, FABP4, FAM114A1, FN1, FOXO4, GNG11, GSN, GUSBP3, IGHM, IL1B, ITGA6, LAMP2,
LDLR, LXN, MAFF, MYH11, MYLK, PALLD, PECAM1, PLAT, PLAU, RGCC, SPARC, SYNM, TFAP2A, TFPI2, TGFBR2, TM4SF1, TPP1, TUBA1A, VWF, YPEL5

Down-regulated or lower (16):
- ALDH2 (aldehyde dehydrogenase 2 family member)
- AMD1 (adenosylmethionine decarboxylase 1)
- CA12 (carbonic anhydrase 12)
- CDC25A (cell division cycle 25A)
- CYP1B1 (cytochrome P450 family 1 subfamily B member 1)
- DIRAS3 (DIRAS family GTPase 3)
- DLD (dihydrolipoamide dehydrogenase)
- ENO1 (enolase 1)
- GINS2 (GINS complex subunit 2)
- GLIPR1 (GLI pathogenesis related 1)
- ICMT (isoprenylcysteine carboxyl methyltransferase)
- KIF20A (kinesin family member 20A)
- LTF (lactotransferrin)
- PCNA (proliferating cell nuclear antigen)
- PLOD2 (procollagen-lysine,2-oxoglutarate 5-dioxygenase 2)
- SPP1 (secreted phosphoprotein 1)
